HROB
Homo sapiens, CM4AI KOLF21J CRISPRi Gene Perturbation Atlas, Harmonizome

Up-regulated genes (362):
AANAT, ABCA6, ABI2, ACKR4, ADAM20, ADAMTSL4, ADPRH, AK6, AKAP14, AKAP6, AKT1, AKTIP, ALDH8A1, ALOX5AP, ALX3, AMY2B, ANXA9, AOX1, AP1G2, ARHGAP17, ARHGEF39, ARL3, ARRDC4, ASB12, ASTE1,
ATRX, BAHCC1, BBS9, BDNF, BEND6, BICRA, BMP4, BRI3BP, BST1, BTBD19, C11orf91, C16orf86, C17orf114, C19orf73, C1GALT1C1L, C2CD4C, C5orf58, C6orf52, C7orf33, C7orf78, CA3, CABP1, CADM3, CAGE1, CALML5,
CAPS, CASTOR2, CATSPERD, CBX7, CCDC175, CCDC24, CCL28, CD6, CD79B, CDAN1, CDH9, CDKN2D, CFAP107, CHD4, CIART, CISH, CNFN, CNN1, CNNM1, CNTNAP4, COL4A1, COL8A2, COXFA4, CPEB2, CPXM1,
CRB2, CRPPA, CTDSP1, CXCL3, CYB5R2, DBH, DCAF4L1, DCAKD, DCHS2, DCLK2, DCLRE1B, DDTL, DHRS2, DIO1, DNAAF1, DNAH1, DNAH2, DNAI7, DNAJC21, DPP6, DPP7, DUSP15, DYRK3, EBF1, EEF1AKMT3,
EFCAB12, EIF3J, ELAVL3, EMILIN2, EMILIN3, ENKUR, EOLA1, EQTN, ERAL1, ETF1, EYA2, FAM163B, FAM174A, FASTKD3, FBXO36, FCGBP, FCRLB, FGF1, FGR, FNDC10, FOXP2, FRRS1L, GABRA3, GALNTL6, GBA1,
GDPD2, GET4, GLIPR1, GLYCTK, GM2A, GNMT, GNRHR, GPR3, GRK4, GUCY1A2, GYS2, H3C14, H4C9, HGSNAT, HIGD1B, HIGD1C, HLA-DPB1, HSD17B1, IBA57, INHA, INHBA, IRF9, IRGM, IRX3, ITGB7,
KBTBD3, KCND1, KCNE4, KCNIP2, KEL, KIF19, KLF5, KLHL35, KLRD1, LAMB3, LCN2, LCNL1, LMTK1, LOC112694756, LOC124900192, LPA, LRRC61, LRRIQ3, LSM11, MAFA, MAGIX, MASP1, MDK, MED13, MEDAG,
MEI1, MEIS2, MGAM, MICOS10-NBL1, MICU3, MILR1, MIP, MLEC, MMD2, MOG, MORN3, MRAP, MROH8, MST1R, MXRA5, MYBPC1, MYCT1, MYH3, MYLK4, MYO1E, N4BP2L1, NAGS, NCAN, NCR3LG1, NDNF,
NGF, NIPAL2, NLGN3, NOS3, NPBWR1, OAZ3, ODAD1, OR14A16, OR2A12, OR2A7, OTOGL, OVCH1, OXCT2, OXER1, P2RX3, P2RY8, PABIR3, PACSIN1, PALLD, PARP10, PCSK1, PDGFRB, PEBP4, PITPNM3, PIWIL4,
PKD1L1, PLCH1, PLCL1, PLPP7, PLPPR4, POPDC3, POTEF, POU3F4, PPIL4, PPP1R15A, PRH1-TAS2R14, PRPH2, PRRT1B, PRSS27, PSD4, PSMB4, PSMG2, PTPRE, PTPRN, RADX, RASGRF1, RASGRF2, RASSF1, RBM12B, RBPJL,
REEP6, REST, RGN, RGS22, RNASEH2B, RND2, RNF17, RNF227, RNF25, RSPH14, SAG, SAP30L, SCAPER, SCART1, SCD5, SCX, SEC14L5, SEMA3G, SEPTIN1, SH2D4B, SHANK3, SHISAL2A, SIAE, SLC17A7, SLC23A1,
SLC25A18, SLC25A27, SLC28A2, SLC38A10, SLC4A3, SLC60A1, SLC7A14, SLC8A3, SLITRK4, SMIM22, SMIM31, SNPH, SNX18, SOD3, SPAG6, SPATA16, SPATA20, SPATC1, SPCS1, SPDYE18, SPIN2B, SPMIP3, SRRM5, SSPN, ST8SIA1,
STK32A, STRA6, SUSD4, TAB3, TBC1D16, TBC1D24, TBC1D9B, TDRD6, TEPSIN, TF, TINAGL1, TLCD2, TM4SF18, TMEM215, TMEM221, TNFSF9, TNNI3K, TOPAZ1, TPGS1, TRAM1L1, TRIB3, TRIM23, TRPM1, TSLP, TTC21A,
TTPA, TWIST1, UBA5, UCMA, ULK3, ULK4, UPK2, USP5, UVRAG, VARS2, VASH1, VSTM5, VTN, VWC2, WDR90, WIF1, WNK4, WNT3, XKR9, YWHAZ, ZBTB10, ZBTB7B, ZDHHC1, ZNF112, ZNF180,
ZNF316, ZNF35, ZNF382, ZNF396, ZNF408, ZNF501, ZNF546, ZNF569, ZNF628, ZNF644, ZNF77, ZNF784
